Organism: Homo sapiens
Source: Enrichr library RNAseq Automatic GEO Signatures Human
Set type: genes differentially expressed between conditions of a GEO RNA-seq study

Up-regulated or higher (250):
ABCA2 ABI3 ACTN4 ADRB2 AFAP1 AGFG2 AGO4 AGPAT2 AIM2 AJM1 ANXA1 ANXA2 ANXA5 APOBEC3C APOBEC3D APOBEC3G ARHGAP18 ARHGAP26 ARID5B ARPC5L ASAP1 ASS1P1 ATF3 ATP1B3 ATXN1
AUTS2 B3GNT5 BATF BLTP3B CACNB1 CCL4 CCL4L2 CCL5 CCR4 CCR5 CD44 CD58 CD74 CD8A CD99 CDYL2 CEP128 CHN2 CHST11 CITED2 CLDND1 CLIC1 COTL1 CRIP1 CST7
CTNNA1 CTSC CXCR6 CYBA DDIT4 DNAJC1 DOK2 DTHD1 DUSP1 DUSP2 DUSP4 DUSP5 DYNLL1 ECE1 EFHD2 ENC1 EPS15 ERN1 EVC2 F2R FABP5 FAS FHIP2A FOS FOSB
FOSL2 FOXP4 FRMD4B FYCO1 FYN GAB3 GABARAPL1 GADD45A GALM GCNT1 GK GLB1 GLCCI1 GLUD1 GNAO1 GNG2 GRAMD1B GRAMD4 GZMH H2AC11 H2AC17 H2AC19 H2AX H2BC12 H3C10
HERPUD1 HGS HLA-DMA HLA-DPB1 HLA-DRA HLA-DRB1 HNRNPLL HSPA1B HSPA2 HYOU1 IER5 IGFBP4 IL10RA IL2RB IMPDH1P10 INPP4B ITGA1 ITGAE ITGAV ITPRIPL1 JAKMIP1 JAZF1 JMJD6 JUN JUNB
JUND KDM2B KIF13B KIF21A KIF3B KLF6 KSR1 LAG3 LDHA LGALS3 LMNA LRIG1 LRRFIP2 LYST MAF MAP3K5 MAP4K1 MAPK6 MCF2L2 MCOLN2 MGAT2 MICAL2 MYADM MYO1F MYO1G
MYO5A MYO9B NANOGP4 NBEAL2 NFATC2 NFIL3 NIBAN1 NKG7 NPC1 NR4A2 OPTN OSBPL3 PAM PDCD1 PEA15 PFKP PGAM1 PHACTR2 PHLDB2 PHOSPHO1 PICALM PIEZO1 PIK3AP1 PIK3R1 PLEK
PLEKHG1 PLEKHG2 PLXND1 PMEPA1 PMF1 PPIF PPP1R15A PPP1R16B PRDM1 PREX1 PRF1 PRR5L PTK2B PTMS PTPN22 PTPRE PYHIN1 RAB11FIP1 RAB27A RASD1 RGS2 RHBDF2 RHOB RNF19A RNF19B
SACK1D SAMSN1 SEL1L3 SETBP1 SH2D2A SH3KBP1 SIK3 SLA SLA2 SLC16A3 SLC35E4 SLC4A7 SLC7A5 SLC7A5P1 SLFN11 SOCS3 SPAG9 SRGN ST8SIA1 STIMATE STOM STX11 SUPT5H SYT11 SYTL3
SYVN1 TANK TENT5C TFEB TGFB1 TGFBR3 TIAM2 TIGIT TNFAIP3 TOX TP53INP1 TPRG1 TUBA4A UBC UBE2S WEE1 WHRN WNK1 YWHAQ ZBTB17 ZBTB7B ZFP36 ZNF331 ZNF79 ZNF831

Down-regulated or lower (250):
ABCD2, AC067945.3, AC074141.1, ACAN, ACTN1, ADAMTS10, ADCY10P1, ADD2, AKAP7, ALDH8A1, ALPK1, AMIGO1, ANXA2R, APOL3, APOL6, ARHGEF11, ARRDC2, ATM, AVIL, BCAS4, BEX3, BLZF2P, C1orf162, CA6, CACHD1,
CASP10, CBX5, CCDC102B, CCND3, CCR7, CD248, CD55, CERS3, CETP, CFAP44, CH17-472G23.2, CHML, CHMP7, CLEC11A, CNKSR2, CNN3, CR2, CTAGE6, CTD-3092A11.1, CYP2R1, CYP2U1, DCHS1, DENND11, DHRS3, DNAH6,
DNHD1, DOCK9, DPEP2, DTX3L, EDAR, EFCAB13, EML5, EPHX1, EPPK1, ERP27, EXPH5, EYS, FAM117B, FAM153A, FBLN2, FBLN7, FCMR, FHIT, FKBP5, FLT3LG, GAL3ST4, GBP1, GBP1P1, GBP2, GBP4,
GBP5, GCNT4, GDF10, GIMAP1, GIMAP6, GIMAP8, GIPC3, GOLGA6L9, GOLGA8N, GPC2, GPRASP2, GRAP, GRAPL, HAPLN3, HBS1L, HCG27, HDAC7, HERC1, HIVEP1, HMGN1P3, HMGN3, HOOK1, HPCAL4, HSPG2, IFNGR2,
IFT38, IGF1R, IL11RA, IL24, IL3RA, IL6ST, IRF1, ITGA6, KBTBD11, KLF7, KRT72, KRT73, KRT8P44, LAT, LDHB, LDLRAP1, LIMK2, LINS1, LMBR1, LNPEP, LPAR3, LRP6, LRRN3, LTBP3, MAN1C1,
MFGE8, MMP28, MSL3, MTA3, MTATP6P26, MTERF4, MTND4P23, MTND4P26, MTND5P28, MTSS2, MTUS1, MYB, NBEA, NKD1, NMT2, NOG, NOL4L, NR3C2, NRCAM, NUAK2, NUCB2, OMA1, OPN3, OR10AD1, OR10AH1P,
OR10G2, OR2T3, OSBPL5, OXER1, OXNAD1, PAQR8, PARP11, PDE3B, PDE9A, PDK1, PHGDH, PIK3IP1, PITPNM2, PLAC8, PLAG1, PLEKHB1, PLXNB2, PMEL, PNLDC1, PPFIBP2, PRAG1, PRMT2, PRPS2, PTCH1, PTGES3P1,
PTK7, PTPN2P1, RALGPS2, RASGRP2, RCAN3, RECQL5, RGMB, RIPOR2, RNF43, ROBO1, RP11-327P2.7, RP11-403I13.10, RP11-564A8.8, RP11-632K20.7, RP11-677N16.1, RP11-701H24.9, RP11-872D17.8, RP3-477M7.5, RP5-1187M17.10, RPL5, RPS15AP24, RPS6, RTEL1P1, SBF2, SCML1,
SDK2, SH3RF3, SIRPG, SLC16A10, SLC22A17, SLC40A1, SLC5A10, SLC8B1, SLFN5, SMARCA1, SMTNL1, SNPH, SNRK, SNTN, SPART, SSTR3, STARD5, STAT1, STN1, STRADA, TBXA2R, TCEA3, TEC, THBS4, THEM4,
THNSL1, THRA, TLE4, TMEM198B, TMEM63A, TRABD2A, TRAV20, TRBV27, TXNRD3, UBE2L6, WHAMMP2, YPEL4, ZBED3, ZBTB18, ZCCHC12, ZDHHC4P1, ZNF204P, ZNF391, ZNF496, ZNF516, ZNF629, ZNF641, ZNF69, ZNF711, ZNF890P

Gene set: Cxcr5 Cd45Ra-Cd8 Subset Follicular GSE105095 1
Study: GSE105095
